Organism: Homo sapiens
Source: Enrichr library LINCS L1000 CRISPR KO Consensus Sigs
Set type: genes differentially expressed after knockdown, knockout, mutation or overexpression of the named gene
Resource: https://maayanlab.cloud/sigcom-lincs/#/Download

Up-regulated or higher (245):
NCOA3, PPP1R15A, FNDC3B, BTG1, IGF1R, CTSA, ADO, SQSTM1, STK10, TGFA, TUFT1, STXBP2, HERC6, ACAT2, ZNF281, VAMP8, INSR, DNAJB2, CYB5R2, HECA, CAVIN3, DNAJB1, BHLHE41, HSPA5, GAB2,
OSR2, AGT, DHRS2, LCN2, HOMER3, ASS1, CEMIP2, DLK1, TNFRSF21, RRBP1, ANKRD11, PDZK1, MPDZ, MAPKAPK2, IFI27, FST, IGF2BP3, PKP2, ADGRG2, GATM, DDX21, TSPO, PLOD3, IL32, EEF1A2,
CXCL8, HOXC6, GAL, GALNT6, MVP, KLK10, WIPI1, FILIP1L, ISG15, HSPA1A, NOLC1, SORL1, RELB, WASHC4, CRYBG3, PARP12, SERPINB2, NPIPA1, WNT4, CRYAB, RNASET2, KLK11, RRAGC, GREB1, SEMA3B,
MAP4K4, KRT8, PDCD4, MICB, MGLL, LAMA3, CHD7, RUNX1, HBEGF, FADS3, PDZK1IP1, STAR, PAM, RABEP2, TFF1, PTPRE, CDKN1A, IRF7, COL4A5, CEBPA, TCN1, JMJD6, ELANE, SRPX, KLC1,
TENT5A, ADAMTS5, EHD1, EIF5B, RIPK2, PLIN2, ADGRG6, MXRA5, LYN, DUSP6, ANK2, MAOB, ANO1, USP47, LAMP1, TEX10, SULT1C2, CLEC11A, PLK1, GPC3, HSPB8, TFF3, IFIT1, MATN2, MYRF,
NRCAM, NOTCH2NLA, RRS1, SERPINB1, GOLGA8H, LGALS1, S100A11, COL9A3, CXCL2, STC2, VNN1, CYBA, TOB1, S100A10, CCNL1, ZC3H12A, CHAC1, ROBO1, CD55, PCSK5, LIMA1, TFF2, PLAAT3, CARD10, GOLM1,
FA2H, SPINK1, CXCL5, EPB41L3, CDV3, MDK, ARHGAP29, TBX3, PPFIBP2, SERPINA5, AZU1, LYPD1, SPATA20, PRR13, CLTB, SFRP4, JAK1, BBX, LAMC2, TNFAIP3, TTC39A, ACAA1, PIK3CD, RNF128, MAPK13,
TSPAN8, BST2, SCGB2A2, BTG2, SOWAHC, ESR1, ZNF91, G0S2, TXLNA, IL17RB, PEG10, ALB, AKAP12, ESYT1, KLF6, INPP4B, LGALS4, TRANK1, PYCARD, BMP2, EIF3A, PIM1, PXDN, DKK1, TF,
AZGP1, ACADVL, L1CAM, RNPS1, GOLGA8A, THBS2, UCP2, SLC17A9, AMDHD2, SLC38A1, MX1, GOLGB1, COL16A1, MAF, TESC, CLIP2, SLC35D2, AMIGO2, TGFBR3, LGALS3BP, CA2, TPST1, IRS2, MLXIP, SOBP,
PEG3, NCAM1, ABLIM1, GATA6, PITX1, LAMA2, CHGB, SLC75A1, ZDHHC11, OAS3, TM4SF4, IFI6, MX2, ZC3HAV1, CCL20, MYO6, GCNT3, ARHGEF18, CX3CR1, PPIF

Down-regulated or lower (241):
ID1 SEC23A ACP5 RPS5 ATF1 SNX10 TSPAN7 IGSF6 SRP9 LMNB1 NRGN CDC7 SLCO1B3 CD69 C1QA GGH EAF2 HSPB1 KRT5 CLIC2 KRT6A MMP12 ENPP2 TSPAN6 GRB7
CDK1 PEA15 HLA-DOB AQP4 PRDX4 TMEM106B TSC22D1 CETN2 ITGAE CD320 NEBL SSBP2 PIGC MSH2 LMO3 CYBRD1 ZNF124 MEF2C ACOT13 KYAT3 SFTPD ENO2 TMEM126B ID4 ADAMDEC1
TIMP3 EXOC5 HAT1 LST1 SPTSSA NPY GLO1 LAMP3 TAL1 CPB1 GNG10 MPZL2 PIGF CHI3L1 ALG6 FADS2 GIMAP5 RGS1 PPP2R3C GBP1 DNASE1L3 METTL5 MCTP1 APOLD1 EIF1AY
CYP1B1 DCK COMMD10 TMEM38B GPNMB FUCA1 VCAM1 HSD17B6 GSTA4 SELL COXFA4 FAM162A PDE2A SERPINF1 ALCAM UBE2E3 NEK7 PHTF2 ITGB3BP APOC1 RFC3 GLUD2 SDHAF3 AKR1C3 PEX2
ZBTB18 DPYD PRIM1 SMIM8 NUDT21 STEAP1 CD59 CP RNASE1 TCTA AGTR1 ERG PCP4 RDX HLF FCER1A MRTFB PTGS2 POLE2 MED28 MET FGFR3 GIMAP6 MRPL40 BNIP3
COPS7A CPA3 MRPL49 CLEC4A CCL19 NDUFB6 PCLO S100A9 NRN1 RBX1 CBR4 FZD6 SUMO3 PSMA6 CASP2 AGR2 RNASE6 TMEM158 RCN2 CLEC7A ANOS1 TMEM14A KCNMA1 SELENOF TAF9B
SLC15A2 AP1S2 CD38 GUCY1A1 CHMP5 XPO7 LDOC1 TMEM14B CXADR SPARCL1 NNMT CTSO CLU FKBP1B FASN ACYP1 SSX2IP OLFM1 FKBP3 HSPA13 MSMO1 DCXR S100A8 MAGOHB TBC1D9
SFN FCGR2C RPS4Y1 CSTA GIMAP4 TIPRL S100A2 MAD2L1 HMGB3 THBD COPS4 TMEM50B GTF2I IDE NDUFA7 SRGN ID3 LRRC17 RPA3 SPARC LDB2 NDUFA6 GLUL SRC FGF13
CRADD MBOAT2 UBE2E1 IDO1 RIPOR2 COL6A3 HPF1 GUCY1B1 GJA1 BCL11A ATP8A1 MAOA PSMA3 THY1 CDC42EP3 PLPP1 CXCL10 FAM107A CXCL9 ADI1 MLF1 PIGP AQP1 CCNA2 TRIB2
TPGS2 SLC27A5 ARPP19 ABCC4 BTG3 CXCL13 RBM3 LSM2 S100A7 CSGALNACT1 TBL1XR1 TFPI GSTO1 CENPX KDM5D CLCN3

Gene list: ARID4A
